Set: CCND1
Organism: Homo sapiens
Source: Harmonizome dataset CM4AI KOLF21J CRISPRi Gene Perturbation Atlas
Set type: gene perturbation
Association: gene-gene perturbation associations by differential expression of gene A following perturbation of gene B
Measurement: gene expression by RNA-seq
cyclin D1. The protein encoded by this gene belongs to the highly conserved cyclin family, whose members are characterized by a dramatic periodicity in protein abundance throughout the cell cycle. Cyclins function as regulators of CDK kinases. Different cyclins exhibit distinct expression and degradation patterns which contribute to the temporal coordination of each mitotic event. This cyclin forms a complex with and functions as a regulatory subunit of CDK4 or CDK6, whose activity is required for cell cycle G1/S transition. This protein has been shown to interact with tumor suppressor protein Rb and the expression of this gene is regulated positively by Rb. Mutations, amplification and overexpression of this gene, which alters cell cycle progression, are observed frequently in a variety of tumors and may contribute to tumorigenesis. [provided by RefSeq, Jul 2008] (NCBI Entrez Gene Database, 595)

Increased expression (241):
ADAMTS4, MBD3L3, SLC15A5, DMRTC1B, ASB12, DIRAS3, MFAP5, ADAD2, CORO1B, OR52E8, FBLN7, DSG3, TMEM191B, RASSF10, MS4A4A, SCG2, GNLY, HEATR9, ZFP57, BTLA, HGD, SOX18, KRT23, RIMBP2, TRIM73,
REN, GMNC, HEPHL1, SETSIP, BRICD5, PTGS2, LGALS9, GALR2, ETV2, CRYAA, CHRNB4, DPPA3, TTLL9, UMODL1, UNC45B, ANKRD34A, GCKR, HAS1, ABCG5, TDRD6, OR2AJ1, LCN15, SLC22A13, KHDC3L, MYL4,
SLC6A2, PNMA6F, GGTA1, GIPC3, SRGN, FOXN4, TBC1D3L, OR1C1, WNT16, GPR37L1, CIMIP7, STARD6, HTD2, GUCY1A1, PLAAT2, NOTCH2NLB, TMA7B, SRARP, EZHIP, ACP4, MAJIN, DUSP29, CFAP157, CCDC190, CRACDL,
RGS22, CDKN2A, TRIM60, TLE6, TLE2, CD300E, PLCXD3, ACR, GJA5, IL4I1, TXLNB, HTR6, LCAT, RAB11FIP4, FCGR2A, SPDYC, C1QTNF9, SLC9A3, SLC45A2, RSPH14, GZMM, GDF10, SCYL1, TMCO2, MEOX1,
NR1H4, LOC105378220, NPFFR1, BRDT, CTSO, EGR2, TMEM132D, GFI1B, DYTN, OR9Q1, CPO, MAGEB17, TG, TF, PRSS54, PDCD1LG2, PRSS50, CRYBB3, IHH, B4GALNT1, CDK20, TEX19, EDN2, JSRP1, SMIM23,
SERINC4, HSPA1L, CYSLTR1, CTAGE1, CD244, BTNL3, THTPA, SYNE3, TRIM55, DQX1, EMP1, EFCAB9, RUMY3, TEKT1, CALHM2, AKAP11, TPTE2, RNF148, PTPN7, A1CF, TTC36, SPNS3, KCTD4, OXER1, GGN,
CLEC18A, NLRP3, GJC2, PSD2, TPH1, BHLHA15, SNAI2, TECTB, UPK1B, TM4SF19, LMX1A, CACNA2D4, GPR150, EIF3G, TRPM8, KCNH4, SMCO1, PTGDR, KCNA3, ADCY4, MAPK11, ENDOU, APRT, ZSCAN9, RITA1,
SLC8A3, PARP10, ASB16, LRRC34, SDF4, TESMIN, RPS24, NPM1, LDHAL6A, TIA1, MLANA, PWWP3B, LAMA5, FBXW9, SCRN3, MYCT1, SLITRK3, GOSR2, CIZ1, ARL6IP5, ZNF555, BAG6, GUSB, ZFAND2A, YIPF6,
TNS2, PCDHB4, SHISA7, DDX25, EPS15, ZNF384, TM7SF3, WDTC1, CSMD1, MRPS18B, RHD, MOB2, TTC17, NTRK3, RAB25, MDK, MZT2B, SV2A, C1orf52, TRIOBP, DVL1, RPL30, UNC5D, ZFR2, BTBD7,
ZNF678, THAP11, TEX22, MYO1E, SLC7A6, SH2B2, ZNF461, ZSCAN10, CXADR, PRDM2, MFSD12, RPS15, ENAH, SEMA3B, RPS3, B4GAT1

Decreased expression (90):
CCND1 PPM1F MIEF2 EIF5A S100A13 PHYHIP GMPR ALDH1L1 ARHGEF25 GRHL3 ANKRD10 PI4KA BCL11A ZNF572 HIPK4 GNL3L CNTNAP4 NXPH4 B3GNT9 ELL3 B3GALT4 TRPV3 ATP8B4 GNG13 TMEM100
MYL3 ABI3BP ZNF329 RLBP1 TMEM238L EVI2A CNR1 DEPP1 ZFP92 RASGRP3 DUSP13B CYP2C18 TMEM179 AMIGO1 SPATA16 ZBTB16 ZNF436 SLCO1C1 DRC3 GLS CSAD JAM3 ZNF491 MAFB KATNIP
B3GALT1 ITGA6 MAD1L1 ZCCHC8 TXNDC16 ZNF141 TMEM213 COX11 CUL7 WDSUB1 TCEA1 ZNF385C NPTN RTN4R GLIPR2 MROH8 ACAP1 DENND10 INTS6 TRIO PDE4B BCCIP ANO2 TMX4 NCK1
CCDC175 TBC1D2 DGKE RARS2 ZNF37A ZNF827 AQP5 PDS5A ANAPC5 PSMB3 SLC7A11 USP43 PKDCC DHX58 PRDM11
